FMNL3
Homo sapiens, CM4AI KOLF21J CRISPRi Gene Perturbation Atlas, Harmonizome

Up-regulated genes (266):
A3GALT2, ABCA9, ACKR5, ADGRL3, AHNAK2, AIPL1, AKT2, ALDH3A2, ALLC, AMH, ANKRD63, ARHGDIB, ARHGEF33, ASTL, ATF3, ATOH1, AVEN, AVP, B4GALT7, BAHCC1, BHLHA9, BHMT, BRD3, BUB1, C10orf90,
C11orf16, C11orf42, C1orf105, C8orf74, C9orf50, C9orf57, CALHM3, CALR, CAPN7, CATSPERD, CCDC50, CCDC70, CD160, CD164L2, CD200, CD226, CDH6, CDHR5, CERS3, CFAP299, CHIT1, CHRFAM7A, CIMIP4, CLDN14, CLDN34,
CMPK2, CNGA4, CORT, CPHXL2, CRIP1, CSNK2A3, CTAGE9, CTDSPL2, CTXND1, CYB5R2, CYP20A1, CYP4B1, CYTH4, DACT3, DGUOK, DHH, DLL4, DNAI7, DNAJC4, DNASE1L3, EDEM3, EFCC1, EIF2B5, ENPP7, ERVH48-1,
FADS6, FAM180A, FAM181B, FAM186A, FAM219B, FAM240C, FBLN7, FBXO48, FEZ1, FGF9, FIMP1, FLRT3, FLT1, FOXN4, FPR1, GARIN6, GBX2, GDF10, GGTLC2, GH1, GH2, GJD2, GLIPR1L2, GNG8, GNRHR,
GOLGA6C, GPR101, GPR107, GPR26, HAPSTR2, HCAR1, HNF1A, HPD, HTR1B, HYAL2, IFITM5, IGFBP4, IGFL3, INPP4A, IQCJ, ISL2, ITIH4, KCNAB1, KCNH3, KCNK3, KCNT1, KRT80, KRT86, LAIR1, LAMP3,
LANCL3, LCA5, LECT2, LGALS9, LOC124902436, LPGAT1, LYL1, LYPD1, LYPD5, LYVE1, MAP3K5, MCHR2, MEPE, MGAT4C, MIP, MPZL2, MRC1, MROH5, MS4A1, MSC, MUC22, MYH2, NAGS, NCCRP1, NDFIP1,
NDST4, NEDD9, NHLRC4, NUPR1, NUS1, NUTM2D, OR2A5, OR51M1, OR52E5, OR52K1, P2RY2, PAGE4, PCDHA1, PCDHGB4, PES1, PEX19, PIWIL3, PLCD4, PLGLB2, PLIN4, PLVAP, PNOC, POF1B, POLE2, PPFIBP1,
PRR29, PRRX1, PSME3, PTGDS, PTGS1, PTPN22, PURG, RAPSN, RASAL2, RBM24, RCC1L, RHCG, RHOJ, RNASE6, RP9, RPS9, RRAGD, RTP3, RWDD3, S100A11, S1PR1, SASS6, SATB1, SCGB3A2, SCML1,
SCPPPQ1, SERPINB8, SHCBP1L, SHD, SLC10A5, SLC15A5, SLC16A12, SLC25A29, SLC35D3, SLC6A4, SMLR1, SNTN, SNX31, SPATA22, SPATA46, SPINT4, SPMIP4, SPMIP8, SPMIP9, SSC5D, STAB1, STARD6, SULT1C2, SUN3, SUSD2,
TAF7L, TANGO2, TANGO6, TCF19, TF, THSD8, TIGD7, TKT, TMEM184A, TMEM225B, TMEM276, TMIGD2, TMPRSS12, TMPRSS5, TNNI1, TREM1, TRIM10, TRIM55, TRPM2, TRPM8, TSGA13, TSPAN19, TSSK4, TTC29, TUBA4B,
UBXN2B, UGT2B17, UVRAG, VAMP3, VTI1A, WASHC2A, ZACN, ZBED6, ZNF135, ZNF316, ZNF518B, ZNF614, ZNF687, ZNF85, ZNF880, ZSCAN16
